LJP006 MCF7 24H-MK-2206-10
Homo sapiens, Enrichr library LINCS L1000 Chem Pert

Set type: genes differentially expressed after treatment with a drug or compound
Resource: https://clue.io/

Up-regulated or higher (56):
CCNG2 SERPINB2 GSDMB PNRC1 CTSL LOC728855 WIPI1 THBS2 ITGB5 GAS6 DUSP4 FDFT1 MFAP5 GPNMB PKIG SERPINF1 MAP1LC3B INSIG1 SQLE HSPA2 CD44 MSMO1 IFITM1 KLHL24 YPEL5
CASP1 HMGCS1 ERBB3 HLA-E SAT1 PIK3IP1 FAP MXI1 HERPUD1 TSPAN7 DDIT4 NT5E ANXA1 EPS8 ANKRD10 RAP1GAP2 SULF1 OPTN PDLIM5 HECA INPP4B MT1F PTX3 IFI16 FOXO4
IGF1R LDLR NPC2 TFPI NUPR1 KYNU

Down-regulated or lower (27):
- TUSC3 (tumor suppressor candidate 3)
- MBP (myelin basic protein)
- DTL (denticleless E3 ubiquitin protein ligase adapter)
- TYMS (thymidylate synthetase)
- SRSF7 (serine and arginine rich splicing factor 7)
- DLD (dihydrolipoamide dehydrogenase)
- MELK (maternal embryonic leucine zipper kinase)
- BRCA1 (BRCA1 DNA repair associated)
- CCNE2 (cyclin E2)
- KRT17 (keratin 17)
- GINS1 (GINS complex subunit 1)
- CEBPA (CCAAT enhancer binding protein alpha)
- GRWD1 (glutamate rich WD repeat containing 1)
- GINS2 (GINS complex subunit 2)
- SPP1 (secreted phosphoprotein 1)
- PCNA (proliferating cell nuclear antigen)
- MCM6 (minichromosome maintenance complex component 6)
- ENO1 (enolase 1)
- POLE2 (DNA polymerase epsilon 2, accessory subunit)
- RRM1 (ribonucleotide reductase catalytic subunit M1)
- PKM (pyruvate kinase M1/2)
- FEN1 (flap structure-specific endonuclease 1)
- CDC25A (cell division cycle 25A)
- PCLAF (PCNA clamp associated factor)
- SKP2 (S-phase kinase associated protein 2)
- NME1 (NME/NM23 nucleoside diphosphate kinase 1)
- PPIF (peptidylprolyl isomerase F)
